CPC004 VCAP 24H-ro 04-6790-10.0
Homo sapiens, Enrichr library LINCS L1000 Chem Pert

Set type: genes differentially expressed after treatment with a drug or compound
Resource: https://clue.io/

Up-regulated or higher (13):
- ABHD6 (abhydrolase domain containing 6, acylglycerol lipase)
- ALG12 (ALG12 alpha-1,6-mannosyltransferase)
- BCL2L10 (BCL2 like 10)
- BLNK (B cell linker)
- BLOC1S1 (biogenesis of lysosomal organelles complex 1 subunit 1)
- CALY (calcyon neuron specific vesicular protein)
- CEP104 (centrosomal protein 104)
- EXT1 (exostosin glycosyltransferase 1)
- FUBP1 (far upstream element binding protein 1)
- HESX1 (HESX homeobox 1)
- HNRNPA3 (heterogeneous nuclear ribonucleoprotein A3)
- IPO9 (importin 9)
- TANC2 (tetratricopeptide repeat, ankyrin repeat and coiled-coil containing 2)

Down-regulated or lower (6):
- RFC2 (replication factor C subunit 2)
- CDH3 (cadherin 3)
- IKBKE (inhibitor of nuclear factor kappa B kinase subunit epsilon)
- NHLRC2 (NHL repeat containing 2)
- GP9 (glycoprotein IX platelet)
- ACO2 (aconitase 2)
